Organism: Homo sapiens
Source: Enrichr library LINCS L1000 Chem Pert
Set type: genes differentially expressed after treatment with a drug or compound
Resource: https://clue.io/

Up-regulated or higher (62):
FZD1, PHKB, TCF12, HNRNPH3, UBQLN2, BTF3P11, CNMD, CDH3, ASRGL1, EPOR, STK10, ERLIN1, PMM2, KNL1, PAPOLB, BMP15, ADAM11, GPD2, PRKAG2, CPD, C2CD5, IHH, B4GALT4, CEP76, ARID5A,
AGRN, NOLC1, ARHGAP28, MNAT1, MTMR7, PTK2B, EDA, HSD17B11, THAP11, HECW1, COL1A1, CLDN7, MTERF3, CDKN1B, ATF1, MAIP1, CPA4, AURKA, CTRB2, GRID2, NOTCH1, NR3C1, SNCA, PLK1, SLC27A3,
PRDM16, ALDH3A1, COL8A2, ADCY2, DLEC1, BAHCC1, NAXD, SPP1, DAPK1, ADH5, CCNF, SMNDC1

Down-regulated or lower (41):
DLK2, GPAA1, IREB2, ISL1, MACF1, CD164, ZNF586, NUDT21, TIMM17B, TMEM97, HGD, BCAR3, CHL1, PGM1, BMAL1, TMCO1, GNPAT, ANO10, CEMP1, HDGFL3, NR5A2, DKFZP434A062, IDH2, KIFBP, CUL9,
ADCY2, CDC16, CCL22, ZNF862, ATP8B4, PRUNE1, CARMIL1, GRN, FLJ11292, WASF3, KAZN, MAP4K5, CAPN9, ATP6V1C1, OXCT1, CDC45

Gene set: CPC006 A375 24H-rosiglitazone hydrochloride-80.0
